Organism: Homo sapiens
Source: Enrichr library L1000 Kinase and GPCR Perturbations
Set type: genes differentially expressed after knockdown, knockout, mutation or overexpression of the named gene
Resource: https://clue.io/

Up-regulated or higher (300):
ACAT2, ACKR4, ACSBG1, ADAM3A, ADGRB2, ADRA2C, ALDOC, ANGEL2, ANKS1B, ANO3, ANXA11, APCS, ARSD, ASMTL, ATG3, ATP5MG, AVPR1A, BAALC, BIRC7, BLZF1, BPNT1, BRWD1, BTBD18, BTBD7, BTC,
C14ORF56, C8ORF60, CACNA1D, CACNA2D2, CALM2, CCDC121, CCHCR1, CCR8, CD1E, CDC37, CEP162, CEP290, CERNA1, CFAP46, CHRNB4, CIRSR, CKB, CLUL1, CNNM1, CNOT2, COL4A4, COMMD8, COQ10B, CRYBA2, CRYBB1,
CSN2, CSNK1D, CYBC1, CYP2A7P1, CYTIP, DCAF13, DDA1, DDX3X, DENND2B, DGCR6L, DKFZP434C153, DNAAF1, DNAAF11, DNAH7, DNAI1, DNAJC28, DOCK6, DPP3, DUX4L8, EFCAB6, ELL2, ELOC, EPCIP, EXOSC1, F13B,
F2R, FABP6, FAM135A, FAM204A, FER1L4, FETUB, FGF22, FGF8, GABRB1, GAD2, GAGE1, GALR2, GCM1, GLRA3, GLRX, GNL3, GPALPP1, GPR143, GPR22, GRAMD1C, GREB1, H2BC11, H4C13, HAGH, HBE1,
HCG4, HCN4, HEMK1, HHLA1, HOXA2, HOXD9, HP, HTR2C, ICA1, IFNA10, IFNA21, IFNA5, IFT54, IL21, INSL5, IRAK3, ITGA9, ITM2C, KCNA1, KCNA4, KCNK13, KCNQ3, KCNV1, KDM4D, KHDC4,
KIAA1654, KIF5C, KIR3DL1, KLHL1, KLHL27, KLHL35, KRTAP2-4, LINC00312, LLPH, LOC100093698, LOC100131510, LOC100272228, LOC220077, LOC220594, LRRC36, LRRC37BP1, LYN, LYRM9, MADCAM1, MAK, MAP7D3, MBNL3, MCAT, MED12, MEIS3P1,
MEP1B, METTL5, MGC2889, MICOS10P1, MIEF1, MLF1, MLH1, MMP27, MOB1A, MOGAT2, MRPL17, MRPL22, MSH3, MTNR1A, MUC13, MYO3A, N4BP1, NAA60, NCR1, NDUFB7, NEDD4L, NEK1, NGLY1, NKRF, NOL4,
NOP14-AS1, NPR3, NR2E1, NR2F6, NUBPL, NUDC, NUP160, OR1E1, OR2H1, OR2J3, PATJ, PAWR, PCDHA2, PDCD6, PDE6H, PGLYRP4, PHIP, PKD2L2, PKNOX1, PLCH1, PLCXD1, PLN, PMCH, PODXL2, POU3F2,
PREX2, PRX, PSG11, PSG3, PSG7, PTEN, PTGDR, QTGAL, RAB2A, RAB4B, RABL3, RALGAPA1, RASSF1, RFX1, RGS12, RGS9, RIPK2, RPE65, RPL10L, RPL23, RPP40, RPUSD2, RRP7A, RSL24D1, RYR2,
SBNO1, SCGB1D2, SGCD, SHC3, SLC18A3, SLC1A1, SLC25A14, SLC25A16, SLC35A1, SLC50A1, SLITRK2, SMURF1, SNCAIP, SNRPA, SPAG8, SPAM1, SPATA31F2P, ST20, STRA13, STRN, STX18, SULT1E1, SUMO4, TAAR5, TAF13,
TAF9B, TAS2R10, TAS2R14, TBCD, TCFL5, TEC, TECTA, TEKT2, TESC, THPO, TK1, TLL2, TM4SF5, TMEM120B, TMEM8B, TMSB15A, TONSL, TOP3B, TRAF3IP2, TRAPPC13, TREM1, TSEN2, TTLL5, TXNRD1, UBE2B,
UBE2D3, ULBP1, URI1, USP27X, VPS33B, WARS1, WDR19, WDR41, WFS1, WWP2, XIAP, XPNPEP1, XRCC4, XYLB, ZBTB33, ZCWPW1, ZNF141, ZNF280B, ZNF443, ZNF562, ZNF613, ZNF682, ZNF839, ZPR1P1, ZXDB

Down-regulated or lower (300):
ABCB9 ABCC2 ABHD14A ABHD2 ACADL ACO2 ACP6 AGMAT ALKBH4 ALOX12 ALOXE3 AMELY ANAPC13 APBB1 APBB2 APEX1 ARGLU1 ARID4B ARMC6 ARRB2 ATP2C2 ATP6V0A2 B3GAT3 BCAS3 BEST1
BLVRA BORCS6 BRF1 C14orf93 C1QBP C2orf42 C6orf47 CACNG1 CACTIN CALCOCO1 CAMSAP1 CASD1 CASKIN2 CASQ2 CBLB CCDC106 CCDC57 CCDC9 CD24 CDKN2B CDO1 CHRNE CHST8 CMKLR1 COL6A1
CORO2B CPNE7 CSRP3 CT55 CTDP1 CTSS CTTN CXCR3 CYP19A1 CYTH1 CYTH4 DAG1 DARS2 DBH DBNDD1 DCTN5 DDB1 DDB2 DDO DNAJB4 DNAJC16 DOCK9 DOHH DOK4 DPF3
DPYSL4 DUS2 ELP1 EMC1 EML3 ENDOU ENOPH1 ENTPD2 ESRRA ESRRB FABP2 FAM110D FAM163A FAM182A FANCC FBXO40 FGF17 FLT3LG FMR1 FOLR2 FOXC2 FOXRED2 FSTL4 FUZ GABPB1-IT1
GDI1 GFRA2 GIPR GLCE GLE1 GLI1 GMEB2 GPATCH3 GPR161 GPR25 GRB10 GRK2 GTF2H4 HADHA HAND2 HIVEP3 HLA-DOA HNRNPUL2 HOXC13 HRC HRH1 HSD17B14 HSPA4 HYDIN IDH1
IFNA17 IGH IGHG1 IGKC IKZF5 IL19 ILKAP INPP5B INTS5 INTS6 IRAK1 ITGA10 ITGA7 JMJD1C KCNA3 KCNC4 KIFBP KIR2DL5A KIR3DX1 KLF3 KLHDC2 KLHL18 KMT5B KRI1 KRT37
KRT38 LAX1 LFNG LHB LHX5 LIG4 LILRB1 LIPF LOC100129648 LOC100506469 LOC730227 MAP3K6 MAP4K4 MAPK14 MAPK8 MBD3 MINAR1 MLX MOCS3 MRM1 MTNR1B MUC6 MVB12B MYCBP2 MYOZ1
NIPA2 NOD2 NPAS1 NRP2 OAT ODF1 OGFR OGG1 OPRL1 OR10C1 P2RY2 P3H3 PACSIN2 PDCD6IP PDLIM4 PECR PEG10 PELP1 PIWIL2 PJA1 PLA2G3 PLA2G4A PLEKHH3 PLXNA2 PLXNC1
PNMA2 PNPLA2 POLR2C POU6F1 PPP2R5B PTDSS1 RAB36 RAB3D RAI1 RASSF4 RBM4B RCE1 RDH8 RDX RECQL4 RGS7 RIN1 RNF126P1 ROBO4 ROM1 RORB RPL12 RPL13P5 RPL26 RPL30
RPLP0 RPLP1 RPS10 RPS13 RPS17 RPS24 RPS29 S1PR4 SAMD4A SAMHD1 SARS2 SCAND2P SCLY SCNN1G SERPINB8 SGK2 SH2B1 SHISAL1 SLC22A4 SLC25A6 SLC41A3 SLC5A5 SLC6A6 SLIT1 SLITRK5
SMARCD1 SMG6 SNX5 SP1 SP110 SPAST SPTBN4 STK38 STOML2 SURF2 SVIL SYNJ2 TACC1 TAF6L TAOK2 TBX6 TBXAS1 TCF3 TCN2 TCP10L3 TEX261 THADA THTPA TIAM1 TLE6
TMEM151B TMEM160 TNR TPM3 TPP2 TRBC2 TRIM3 TRPA1 TSPYL2 UBOX5 USP15 USP20 UTP20 VSIG10 VWA7 WNT16 YBX3 YKT6 ZC4H2 ZNF189 ZNF208 ZNF286A ZNF3 ZSWIM8 ZWINT

Set: VN1R5 knockdown 96h A549
